Organism: Mus musculus
Source: Enrichr library TF-LOF Expression from GEO
Set type: genes differentially expressed after knockdown, knockout, mutation or overexpression of the named gene
Resource: http://www.ncbi.nlm.nih.gov/geo/

Up-regulated or higher (266):
1810055G02Rik, 3010003L21Rik, 4930563F08Rik, 4933425B07Rik, 5530601H04Rik, A030001D20Rik, A230070E04Rik, Abcb10, Acot9, Actl9, Actr8, Adck5, Adcy5, Aktip, Aldh5a1, Ambra1, Amigo2, Ammecr1l, AN2013.2, Ank3, Ankef1, Aph1b, Aqp1, Ascl2, ATG4,
BC004728, Bcl2l1, BET4, Bicc1, BWYSV9GP4, C130093G08Rik, C1ORF166, C2ORF83, Cast, Catsperg2, Cblc, Cbln3, Ccdc34, Cdc42bpb, Cdh11, Cdkn1b, Cep97, CG13990, CG4712, Chmp1b, Chrdl2, Chst3, Clhc1, Cox7c, Cracd,
Crybg2, Cspg4, Ctla4, Ctsj, Cyp24a1, CYP3A7-CYP3AP1, D930031A20Rik, Dcps, Ddx39a, DEFB126, Dixdc1, Dnase1, Dnmt1, Dsc2, Dvl3, Echs1, Eef1b2, Egln1, Eif1, Eif3h, Elmo2, Elmo3, Eomes, Ercc1, Erich2,
Fam174b, Fbxo2, Fdps, Fgf13, Fgf8, Fsip1, Fth1, G3bp1, Gabarapl1, Gal3st3, Gatad1, Gdap2, Ggh, Ghitm, Ghr, Gigyf1, Gm3805, Gmip, Gna15, Gnasas1, GND1, Golga7b, Gpr22, Gpr37l1, Gpx4,
Grb14, Gsto2, Gtf2e1, H4c14, Hltf, Hmga2, HMOX2-PS1, Hrk, Hyal3, Icam1, Icam5, Icos, Idh2, Igfbp4, Iglv1, Il15, Il5, Ing1, Insl5, Ip6k1, Kcnc1, Kctd19, Kif3b, Kin, Krr1,
Krtap20-21, Kti12, Larp4b, Lce3c, Ldlrad4, Limd1, LOC283587, LOC300308, LOC362414, LOC367171, LOC503519, LOC691143, LOC768253, LP_0248, LP_1934, Lrrfip1, Lsp1, Lss, Lurap1, Ly6a, Lyzl4, Man1a, Map3k20, Map3k9, Mark3,
Mars1, Mef2a, Hgf, Mis12, Ms4a14, Mto1, Muc6, Mylk, Myo1b, Myt1l, Nanos1, Nap1l1, Nat8, Ndufaf4, Ndufaf5, Nfkb2, Nfkbia, Nme4, Nos2, Nrep, Nrsn1, Nsa2, Olfm1, Or14j5, Or2l5,
OS01G0613800, OS02G0197500, OS02G0209400, OS04G0442200, OS09G0267600, OS11G0116500, Otud5, Pax9, Pcdhb1, Pced1b, Pcsk2, Pde4c, Pde6a, Pgam1, Pgbd5, Pgm3, Phykpl, Pkp1, Plcd1, Plekhm2, Pole4, Prkaa2, Prlr, Psd, Psmd8,
Ptprcap, Ralb, Reep5, Rest, Rgcc, RGD1562035, RGD1565959, Ric8b, Rims2, Riok3, Rpl30, Rpl4, Rwdd4a, Sack1f, Sash3, Sec14l5, Sema3g, Serf2, Slc12a2, Slc15a4, Slc16a4, Slc30a3, Slc6a17, Smarcd1, Sp6,
Speg, SPETEX-2B, Srsf5, Ssna1, Ston1, Sult1c2, Sult4a1, Taf5, Tas2r134, Tbc1d14, Tdg, Tdrd7, TIGD1L, Timm50, Tjap1, Tmem120a, Tmem138, Tmem39a, Tmem71, Tomm40, Top3b, Trib2, Ubac1, Ubr2, Ubxn8,
Ucn2, Usp4, Vmn2r89, VN1R4, Wdr82, Wdr88, Wwc2, Xpot, Xrcc2, XTHA, Zbtb8os, Zfp37, Zfp451, Zfp658, ZITB, ZNF280B

Down-regulated or lower (288):
1700127F24Rik, 2210418O10Rik, 4930432B10Rik, 4930434J06Rik, 4930447C04Rik, A1bg, Aasdhppt, Abcb1a, Acadm, Acin1, Acox2, Adgre1, Adh4, Aff2, Agtr1b, Ahcyl1, Akr1c20, Akr1c6, Akt1, Amotl2, ANXA2P3, Ap1ar, Apoa4, Apol9a, App,
Araf, Arid4b, Asrgl1, Batf3, BC023814, BC034090, C19ORF52, C1ORF157, C20ORF132, C6ORF113, C86447, C8ORF37, Cpb2, Casr, Cbs, Ccnd2, Ccng1, Cd99, Cda, Cdh2, Cdh4, Cdh8, Cdkn1b, Cdsn, Cep41,
Cep57, Ces3b, CG11915, CG17010, CG31530, CG8949, CGMMVGP1, Clca2, Clec11a, Clgn, Clic1, Cnst, Cntln, Coa7, Commd10, Coq10b, Cpsf6, Crygb, Ctbp2, Ctnna2, CTSL2, Cul3, CXORF27, Cyb5r4, Dach2,
Ddx10, Ddx56, Dennd2c, Dgcr8, Dhx33, Dap3, Dmap1, Dmd, Dym, Dync2li1, Dyrk4, Ecscr, Eed, Eif2s3x, Eif4a1, ENOSF1, Erbb3, Esrrg, Evc, Fancm, Fblim1, Fbxl21, Fbxo48, Fhip1b, FLJ22536,
Fscn3, Fzd4, Gast, Gba2, Gbp4, Get4, Ggt7, Gjb3, Glt8d2, Gpm6a, Gpx8, Gramd1a, Grk3, Grm2, Gstm4, Gtf2f1, Hacd3, Hdac9, Hesx1, Hey2, Hlx, Hspa13, Htra2, Ifi205, Ifnab,
Ift122, Inppl1, Insig2, Intu, Itgad, Itgb3, Itln1, Jak3, Kbtbd7, Kcnj10, Kdm3a, Khdrbs3, Kif16b, Klf1, Krtap9-3, Lamc2, Lancl3, Ldb3, Ldlrad4, Lgi3, Lhfpl2, Tgs1, Llgl1, Lmo4, LNT,
LOC286299, LOC387790, LOC498460, Lpcat4, Lrrc8a, Map3k20, Map3k7, Mettl3, Mfap2, Mfge8, Mki67, Mlkl, Mogs, Mtmr14, Mxra7, Mylpf, Mynn, Naa16, Ncf2, Ndor1, Ndufa12, Ndufab1, Nedd4, Neo1, Nme5,
Npl, Nqo1, Nsa2-ps1, Nsd1, Nup35, Nup43, Nusap1, Or10a3, Or1i2, Or52d1, OS01G0944200, OS02G0539200, OS07G0180700, OS11G0160500, Otof, Pdk3, Pdzd11, Pex11g, Pex14, Pianp, Plaa, Plcb1, Plcg2, Plcl1, Plppr4,
Pnpla8, Polr1f, Pop1, Ppp2r1b, Prcp, Prdx6, Mbp, Prx, Ptger4, Ptp4a3, Ptpro, Qki, Rab1b, Rabepk, Rap2a, Rapgef5, REC107, Rhag, Rhobtb2, Rint1, Rmnd5b, Rnasel, Rnf146, Rnf170, Rnf24,
Rpgr, Rpl38-ps2, Rpl4, Rpl7a, Rprd1a, Rpusd1, Rras2, S100a1, Scaf8, Scarf1, Sel1l, Sema3c, Sema5b, Sf3b5, Sfpq, Sh3d19, Siglec15, Skic2, Slc20a1, SLC22A9, Slc2a8, Slc38a1, Slc39a5, Slco3a1, Slx4ip,
Snapc2, Socs6, Sprr3, Spsb1, Stap1, Stx5a, Supt4b, Tars2, Tas2r105, Tbc1d10a, Tbcb, Tcof1, Them6, Thnsl2, Timm10, Tlr1, Tmem158, Tmem37, Tmpo, TMSB15B, Trim14, Trim15, Trim28, Troap, Tubb4b,
Uba3, Usp47, Vmn1r225, Vps54, Vsig10, Wdr77, Wipi2, YKGJ, Zbtb17, Zbtb7b, Zfp128, ZNF599, Znfx1

Gene list: nfe2l2 22586274 liver lof mouse gpl4134 gse35124
Study: GSE35124
